Gene list: CPC014 PC3 24H-BRD-K50387473-10.0
Species: Homo sapiens
Database: Enrichr library LINCS L1000 Chem Pert
Set type: genes differentially expressed after treatment with a drug or compound
Resource: https://clue.io/

Up-regulated or higher (90):
ACAT2, AKR1C2, ANKRA2, AP1S1, APMAP, APOC4, APOE, ARID1A, ASGR2, ASH1L, ATOSB, AURKA, BAX, BCL7C, BIN1, BRCA2, C1QA, C1QB, CA4, CAMK2B, CAPN10, CCND1, CCND2, CD163, CDC14B,
COPS7B, COPS8, DCAF11, DNMT3L, DYNC1LI2, DYRK2, EDEM3, EI24, ENPP1, EPS8, EPS8L1, GHR, GRK6, H2BC5, HDAC6, HLA-DRA, HUS1, INF2, INKA2, ITGB3, KCNA3, KCTD14, KDM4A, KDM5A, KRT5,
LAMP2, LIMCH1, MAMLD1, MSX1, MTF2, NEU2, NPAS2, NPBWR2, NPM1, NPM3, NR2F6, NUP85, ODR4, PIGF, PIN1P1, PMP22, PMPCA, PNLIPRP2, PNP, PPP2R5D, PSMG1, PTGES, PTPRC, RAD50, RARB,
RSU1, SHTN1, SKP1, SMC1A, SQSTM1, SRCAP, ST3GAL6, STUM, TAF1A, TCP11L1, THAP12, TMEM230, TOR3A, WASHC3, ZNF407

Down-regulated or lower (55):
- GTF3A (general transcription factor IIIA)
- TRIM2 (tripartite motif containing 2)
- CLEC7A (C-type lectin domain containing 7A)
- FANCI (FA complementation group I)
- EED (embryonic ectoderm development)
- RPN1 (ribophorin I)
- JMJD6 (jumonji domain containing 6, arginine demethylase and lysine hydroxylase)
- EPRS1 (glutamyl-prolyl-tRNA synthetase 1)
- BMP7 (bone morphogenetic protein 7)
- LYRM1 (LYR motif containing 1)
- EIF1AX (eukaryotic translation initiation factor 1A X-linked)
- CHL1 (cell adhesion molecule L1 like)
- OXCT1 (3-oxoacid CoA-transferase 1)
- DTNA (dystrobrevin alpha)
- EIF4EBP1 (eukaryotic translation initiation factor 4E binding protein 1)
- ACTR5 (actin related protein 5)
- TOP2A (DNA topoisomerase II alpha)
- KYAT3 (kynurenine aminotransferase 3)
- CD209 (CD209 molecule)
- C2CD2 (C2 calcium dependent domain containing 2)
- GNL3L (G protein nucleolar 3 like)
- ATP2A3 (ATPase sarcoplasmic/endoplasmic reticulum Ca2+ transporting 3)
- PAX8 (paired box 8)
- GIT2 (GIT ArfGAP 2)
- IGHM (immunoglobulin heavy constant mu)
- EPHB1 (EPH receptor B1)
- BAHD1 (bromo adjacent homology domain containing 1)
- MYL9 (myosin light chain 9)
- NRAS (NRAS proto-oncogene, GTPase)
- STAT5B (signal transducer and activator of transcription 5B)
- BABAM2 (BRISC and BRCA1 A complex member 2)
- RPS6 (ribosomal protein S6)
- PHGDH (phosphoglycerate dehydrogenase)
- GNPDA1 (glucosamine-6-phosphate deaminase 1)
- RUVBL1 (RuvB like AAA ATPase 1)
- IKBKB (inhibitor of nuclear factor kappa B kinase subunit beta)
- EHD1 (EH domain containing 1)
- MYBL2 (MYB proto-oncogene like 2)
- GAPDH (glyceraldehyde-3-phosphate dehydrogenase)
- ARL3 (ARF like GTPase 3)
- EIF5A (eukaryotic translation initiation factor 5A)
- COMMD8 (COMM domain containing 8)
- ADCY2 (adenylate cyclase 2)
- CHRNA3 (cholinergic receptor nicotinic alpha 3 subunit)
- HAVCR1 (hepatitis A virus cellular receptor 1)
- AURKA (aurora kinase A)
- PCM1 (pericentriolar material 1)
- ATP6V1D (ATPase H+ transporting V1 subunit D)
- AKT1 (AKT serine/threonine kinase 1)
- ARIH2 (ariadne RBR E3 ubiquitin protein ligase 2)
- ASS1 (argininosuccinate synthase 1)
- CYP1A1 (cytochrome P450 family 1 subfamily A member 1)
- CDKN1C (cyclin dependent kinase inhibitor 1C)
- POLG2 (DNA polymerase gamma 2, accessory subunit)
- CRISP3 (cysteine rich secretory protein 3)
